CRCGN016_MCF10A.TP53.M_24H:B17
Homo sapiens, Harmonizome dataset Carcinogenome Chemical Perturbation Carcinogenicity Signatures

ficz 1.0 um perturbation at 24 h in MCF10A.TP53.M (Carcinogenome)

Set type: small molecule perturbation
Association: gene-small molecule perturbation associations by differential expression of gene following small molecule perturbation
Measurement: gene expression by L1000 assay

Increased expression (58):
PPP1R13B GNAI1 NFKBIE DDX42 FUT1 SPAG4 CDK19 PPARG WDR7 ACAA1 MAMLD1 CCDC85B TGFB3 MCOLN1 FIS1 SLC6A12 BAMBI TGM3 RAI14 TBX19 MSRA CXCR4 PLCB3 EVPL NOX4
EDN1 PTPN7 NOL3 DUSP2 HMG20B DOC2A CMTR1 KCNMB1 ZNF750 CORO1A CSHL1 VAV1 IFNAR1 HPGD SLC38A10 CPSF4 STRADA TEX11 SRD5A3 ARID4B BHMT DRAP1 LOC124907012 IL36A CDC42BPB
IL1RN CD19 LGSN PGAM4 KCNK5 TMEM140 PPP1R13L GH1

Decreased expression (57):
- HACD3 (3-hydroxyacyl-CoA dehydratase 3)
- PARP2 (poly(ADP-ribose) polymerase 2)
- ITGAE (integrin subunit alpha E)
- IARS2 (isoleucyl-tRNA synthetase 2, mitochondrial)
- TM9SF2 (transmembrane 9 superfamily member 2)
- CCNB1 (cyclin B1)
- CBR3 (carbonyl reductase 3)
- NPDC1 (neural proliferation, differentiation and control 1)
- XPNPEP1 (X-prolyl aminopeptidase 1)
- PSMG1 (proteasome assembly chaperone 1)
- DSG2 (desmoglein 2)
- ATP6V0B (ATPase H+ transporting V0 subunit b)
- DECR1 (2,4-dienoyl-CoA reductase 1)
- PSMB8 (proteasome 20S subunit beta 8)
- RPN1 (ribophorin I)
- THAP11 (THAP domain containing 11)
- NUDT9 (nudix hydrolase 9)
- P2RX5 (purinergic receptor P2X 5)
- NBPF19 (NBPF member 19)
- CIAPIN1 (cytokine induced apoptosis inhibitor 1)
- ATRAID (all-trans retinoic acid induced differentiation factor)
- IGF2BP2 (insulin like growth factor 2 mRNA binding protein 2)
- TATDN2 (TatD DNase domain containing 2)
- AZIN1 (antizyme inhibitor 1)
- RCOR3 (REST corepressor 3)
- TFDP1 (transcription factor Dp-1)
- SEC61A1 (SEC61 translocon subunit alpha 1)
- CARMIL1 (capping protein regulator and myosin 1 linker 1)
- KIF2C (kinesin family member 2C)
- PSME1 (proteasome activator subunit 1)
- NBPF10 (NBPF member 10)
- TP53 (tumor protein p53)
- POLR2K (RNA polymerase II, I and III subunit K)
- MAPKAPK3 (MAPK activated protein kinase 3)
- SLC35F2 (solute carrier family 35 member F2)
- LDHD (lactate dehydrogenase D)
- NUP93 (nucleoporin 93)
- UBR7 (ubiquitin protein ligase E3 component n-recognin 7)
- TMBIM6 (transmembrane BAX inhibitor motif containing 6)
- S100A11 (S100 calcium binding protein A11)
- PCNP (PEST proteolytic signal containing nuclear protein)
- ADI1 (acireductone dioxygenase 1)
- MPZL1 (myelin protein zero like 1)
- GFUS (GDP-L-fucose synthase)
- NXPE3 (neurexophilin and PC-esterase domain family member 3)
- MSMO1 (methylsterol monooxygenase 1)
- SLC25A46 (solute carrier family 25 member 46)
- BAG3 (BAG cochaperone 3)
- SDHB (succinate dehydrogenase complex iron sulfur subunit B)
- CRYZ (crystallin zeta)
- CTNNAL1 (catenin alpha like 1)
- USP14 (ubiquitin specific peptidase 14)
- SMAP1 (small ArfGAP 1)
- TM9SF3 (transmembrane 9 superfamily member 3)
- KDM3A (lysine demethylase 3A)
- MRPL18 (mitochondrial ribosomal protein L18)
- NCK2 (NCK adaptor protein 2)
